Organism: Homo sapiens
Source: Harmonizome dataset CMAP Signatures of Differentially Expressed Genes for Small Molecules
Set type: small molecule perturbation
Association: gene-small molecule associations by differential expression of gene following small molecule perturbation
Measurement: gene expression by microarray

Increased expression (99):
- A4GALT (alpha 1,4-galactosyltransferase (P1PK blood group))
- ACRV1 (acrosomal vesicle protein 1)
- ADAMDEC1 (ADAM like decysin 1)
- AGRP (agouti related neuropeptide)
- AHSP (alpha hemoglobin stabilizing protein)
- AIM2 (absent in melanoma 2)
- ALOX5 (arachidonate 5-lipoxygenase)
- ANGPTL2 (angiopoietin like 2)
- ARHGAP24 (Rho GTPase activating protein 24)
- ARNT2 (aryl hydrocarbon receptor nuclear translocator 2)
- ATP10B (ATPase phospholipid transporting 10B (putative))
- BDKRB2 (bradykinin receptor B2)
- BLTP1 (bridge-like lipid transfer protein family member 1)
- CABP2 (calcium binding protein 2)
- CAMSAP1 (calmodulin regulated spectrin associated protein 1)
- CASP10 (caspase 10)
- CD248 (CD248 molecule)
- CEMIP (cell migration inducing hyaluronidase 1)
- CHRNA4 (cholinergic receptor nicotinic alpha 4 subunit)
- CLTA (clathrin light chain A)
- CPSF1 (cleavage and polyadenylation specific factor 1)
- CSF1R (colony stimulating factor 1 receptor)
- CTNNA2 (catenin alpha 2)
- CYTH3 (cytohesin 3)
- DCAKD (dephospho-CoA kinase domain containing)
- DDN (dendrin)
- DENND2D (DENN domain containing 2D)
- DGCR5 (DiGeorge syndrome critical region gene 5)
- DOK1 (docking protein 1)
- DPY19L1 (dpy-19 like C-mannosyltransferase 1)
- ETS1 (ETS proto-oncogene 1, transcription factor)
- F13A1 (coagulation factor XIII A chain)
- F5 (coagulation factor V)
- FAM174B (family with sequence similarity 174 member B)
- FCN1 (ficolin 1)
- FER1L4 (fer-1 like family member 4 (pseudogene))
- FGF16 (fibroblast growth factor 16)
- FSCN3 (fascin actin-bundling protein 3)
- FZD1 (frizzled class receptor 1)
- GABRB3 (gamma-aminobutyric acid type A receptor subunit beta3)
- GAL (galanin and GMAP prepropeptide)
- HFE (homeostatic iron regulator)
- HHLA1 (HHLA1 neighbor of OC90)
- HLA-DOA (major histocompatibility complex, class II, DO alpha)
- HOXD1 (homeobox D1)
- HPGD (15-hydroxyprostaglandin dehydrogenase)
- HTR7 (5-hydroxytryptamine receptor 7)
- HUS1 (HUS1 checkpoint clamp component)
- IL10 (interleukin 10)
- IL21R (interleukin 21 receptor)
- INHBC (inhibin subunit beta C)
- IRF4 (interferon regulatory factor 4)
- ITGB3 (integrin subunit beta 3)
- JAM2 (junctional adhesion molecule 2)
- LAMP5 (lysosome associated membrane protein 5)
- LENEP (lens epithelial protein)
- MEGF6 (multiple EGF like domains 6)
- MMP25 (matrix metallopeptidase 25)
- MRC2 (mannose receptor C-type 2)
- MTOR (mechanistic target of rapamycin kinase)
- MUC3B (mucin 3B, cell surface associated)
- MYO1F (myosin IF)
- OR1F1 (olfactory receptor family 1 subfamily F member 1)
- P2RY4 (pyrimidinergic receptor P2Y4)
- PAX8 (paired box 8)
- PIGR (polymeric immunoglobulin receptor)
- PTCRA (pre T cell antigen receptor alpha)
- PTPN1 (protein tyrosine phosphatase non-receptor type 1)
- RAD23B (RAD23 nucleotide excision repair protein B)
- RGS17 (regulator of G protein signaling 17)
- RPL10L (ribosomal protein L10 like)
- RPS4Y1 (ribosomal protein S4 Y-linked 1)
- SCN3B (sodium voltage-gated channel beta subunit 3)
- SCN4A (sodium voltage-gated channel alpha subunit 4)
- SDHB (succinate dehydrogenase complex iron sulfur subunit B)
- SELP (selectin P)
- SEMA4C (semaphorin 4C)
- SH2D3A (SH2 domain containing 3A)
- SLC16A3 (solute carrier family 16 member 3)
- SMAD5-AS1 (SMAD5 antisense RNA 1)
- SRSF7 (serine and arginine rich splicing factor 7)
- STAT6 (signal transducer and activator of transcription 6)
- SV2B (synaptic vesicle glycoprotein 2B)
- TBC1D1 (TBC1 domain family member 1)
- TBKBP1 (TBK1 binding protein 1)
- TESC (tescalcin)
- TFEB (transcription factor EB)
- THPO (thrombopoietin)
- TIAM2 (TIAM Rac1 associated GEF 2)
- TLE6 (TLE family member 6, subcortical maternal complex member)
- TNFSF4 (TNF superfamily member 4)
- TRIM29 (tripartite motif containing 29)
- TRIM31 (tripartite motif containing 31)
- TSPAN9 (tetraspanin 9)
- TTC12 (tetratricopeptide repeat domain 12)
- WDR55 (WD repeat domain 55)
- ZBTB7A (zinc finger and BTB domain containing 7A)
- ZNF235 (zinc finger protein 235)
- ZNF362 (zinc finger protein 362)

Decreased expression (98):
ABCA7, ACIN1, ALKBH4, ALPK1, ARC, AURKC, BAHCC1, BBS7, BDKRB1, BIRC3, CACNA2D2, CAPN5, CCNJL, CCT6B, CD68, CDON, CENPO, CHST8, CNTFR, COX6A2, CPPED1, CWF19L1, ELMO3, ENOX1, EPN1,
ERAP2, ERN2, EXD3, EXOC6B, FAM110B, FBXO46, FGL1, FMO4, GALK1, GDAP1, GJA8, GLS2, GNG7, GREB1L, HDAC11, HIVEP3, HOMER2, HOXC10, HSPA1L, HYI, IDI2-AS1, IFT81, IL22, IRF2BP1, JCAD,
KIAA0232, KIF13B, KMT5A, LIMD2, LIME1, LRRC37A3, LRRK1, LZTR1, MAD1L1, MAN2C1, MCMBP, MMP3, MX1, NPFFR1, NT5C, ODF2, PGP, PHC1, PIGQ, PILRB, PPM1G, PPM1H, PRF1, PTK6, RAB17,
RAB3IL1, RHBDD3, RNF122, SCGB2A2, SCN8A, SLITRK5, SNIP1, STAB2, SULT2B1, SYNPO, TAGLN3, TEP1, TINAGL1, TNFSF9, TNS2, TRMT2A, UAP1L1, USB1, WFDC2, WNT7A, ZNF230, ZNF385D, ZNF76

Gene list: Prestwick-665-3681
